Set: SPIRE2
Species: Homo sapiens
Database: Harmonizome dataset CM4AI KOLF21J CRISPRi Gene Perturbation Atlas
Description: spire type actin nucleation factor 2 (NCBI Entrez Gene Database, 84501)
Set type: gene perturbation
Association: gene-gene perturbation associations by differential expression of gene A following perturbation of gene B
Measurement: gene expression by RNA-seq

Increased expression (246):
SIX1, CCL5, WT1, TUBB8, LBP, SSTR3, DIRAS2, ADAD2, SLC23A3, ALPK2, C19orf38, SLC25A45, IL5RA, TMPRSS11A, HLX, SOX6, PDE6C, BTN3A2, TXLNB, SLC6A7, SLC26A1, ADGRE3, GRXCR2, UNC45B, BIRC3,
LDHC, IL18R1, TPRX1, SMCO3, TPH1, ANXA2R, RBP4, IRX4, GLB1L, ASCL2, HMX1, BMP5, CA9, TDRD9, UBA7, DLX4, TCP11, ADTRP, NUDT18, LGR5, TBATA, AVP, KIF12, GJA4, LOC124900192,
RIPOR1, CYP21A2, HTRA4, FMO1, TSPAN8, C15orf62, OR7D2, CLEC6A, KL, COX8C, SRPRA, SMIM38, CATSPERH, FAM240A, NOTCH2NLB, LOC122526780, CLEC20A, TMEM225B, DNAAF6, MEIOSIN, TEX46, CHCT1, NPIPB8, NPIPB7, C5orf58,
IFIT1, CAPN14, ACOT1, ATP13A4, PRKAG3, LBHD1, CYP26C1, FAM153A, FABP9, ZBTB16, CD79A, PLEK2, SAMD15, SAA4, TSPO2, MS4A13, ATP2B3, CCR9, BARHL1, SH3TC1, TPTE, SLCO1B3, LPO, MAEL, MAMLD1,
PRR23A, SERPINA5, TEKT2, GRIN3A, PDZRN4, EGR2, ZFP92, HTR1E, ITSN2, OR51F1, ZMYND12, TMEM150B, PKLR, GAL3ST2, MRLN, CAMK2A, SLC52A1, CDRT15L2, CHRNA6, FGG, RBBP8NL, EFCC1, OR2C1, PLA2G2C, KCNA7,
MGP, OPALIN, ADRA2A, GPC6, CLEC1A, RBM24, AMH, RIIAD1, FCRLB, SYNGR4, PRSS33, SEL1L2, MYH7B, ZNF835, PPP1R3C, TTC36, PSMA8, RTN4RL1, GALNT15, LYZL1, APOL4, NELL1, SLX1A, ZBED6, IFNK,
TGM2, ST18, FADS6, DMRTC1, GPRC5A, DLL1, NNT, MAP6D1, TCTN2, TMEM11, MSANTD1, AP2B1, EFCAB10, OCLN, H1-2, NFKBIZ, VCF1, GLIPR1, GNG3, DGKH, KLHL3, NAF1, PIGV, COL11A1, RNF149,
SNX8, CDH1, UQCC5, DSTN, EIF4A3, PSMB7, SAE1, AP2A1, CASP8AP2, STOM, LY86, BRINP3, MRPL2, SMIM12, GDPD4, PCDHB11, GATAD2B, TSC22D2, DNAH2, PFKFB1, UBE2D2, MED4, FRMD1, CHST12, TNFRSF18,
HPCAL4, ERVH48-1, MRPL21, CFAP99, PCDHB10, PAPLN, PCNX2, NUDT19, PLPP1, CPVL, POM121, CLTCL1, PSORS1C2, HEPHL1, THAP10, RAB24, FAM3B, KCTD5, IFI6, CPM, SULT1A3, SLC31A2, DDX5, ZNF593, CNTFR,
CETN3, FGF1, SUPT20H, COPA, PHTF1, DLC1, ZNF432, PROM1, FER, DRC9, ENTPD4, C14orf39, RBM5, CCNE1, VWC2, NDFIP1, MPHOSPH10, RFX4, NDUFA7, MPP2, UBAP2L

Decreased expression (138):
- FSTL5 (follistatin like 5)
- HSD3B7 (hydroxy-delta-5-steroid dehydrogenase, 3 beta- and steroid delta-isomerase 7)
- GPR12 (G protein-coupled receptor 12)
- AQP3 (aquaporin 3 (Gill blood group))
- ANKRD61 (ankyrin repeat domain 61)
- CD300A (CD300a molecule)
- NOD2 (nucleotide binding oligomerization domain containing 2)
- TTC21A (tetratricopeptide repeat domain 21A)
- BTC (betacellulin)
- IGFL4 (IGF like family member 4)
- IBA57 (iron-sulfur cluster assembly factor IBA57)
- CHD5 (chromodomain helicase DNA binding protein 5)
- ARID5A (AT-rich interaction domain 5A)
- PRKG2 (protein kinase cGMP-dependent 2)
- IFIH1 (interferon induced with helicase C domain 1)
- CSPG4 (chondroitin sulfate proteoglycan 4)
- SPX (spexin hormone)
- PGBD4 (piggyBac transposable element derived 4)
- SKAP1 (src kinase associated phosphoprotein 1)
- PCDHGB2 (protocadherin gamma subfamily B, 2)
- CCDC158 (coiled-coil domain containing 158)
- AP5S1 (adaptor related protein complex 5 subunit sigma 1)
- LIN7A (lin-7 cell polarity scaffold A)
- HCN3 (hyperpolarization activated cyclic nucleotide gated potassium channel 3)
- CDKN2A (cyclin dependent kinase inhibitor 2A)
- ARMC7 (armadillo repeat containing 7)
- TSPAN16 (tetraspanin 16)
- IDO2 (indoleamine 2,3-dioxygenase 2)
- GPR146 (G protein-coupled receptor 146)
- TFF3 (trefoil factor 3)
- WNT4 (Wnt family member 4)
- CASZ1 (castor zinc finger 1)
- CATSPER4 (cation channel sperm associated 4)
- CFAP61 (cilia and flagella associated protein 61)
- KIRREL2 (kirre like nephrin family adhesion molecule 2)
- BEAN1 (brain expressed associated with NEDD4 1)
- SLC38A8 (solute carrier family 38 member 8)
- IDI2 (isopentenyl-diphosphate delta isomerase 2)
- FERMT3 (FERM domain containing kindlin 3)
- IZUMO1 (izumo sperm-oocyte fusion 1)
- P2RY2 (purinergic receptor P2Y2)
- TSPAN13 (tetraspanin 13)
- ECSCR (endothelial cell surface expressed chemotaxis and apoptosis regulator)
- YPEL2 (yippee like 2)
- SLFNL1 (schlafen like 1)
- MAPK13 (mitogen-activated protein kinase 13)
- MAP2K6 (mitogen-activated protein kinase kinase 6)
- RTN4IP1 (reticulon 4 interacting protein 1)
- HJURP (Holliday junction recognition protein)
- KPNB1 (karyopherin subunit beta 1)
- SLC25A3 (solute carrier family 25 member 3)
- ATAD3A (ATPase family AAA domain containing 3A)
- FAM131B (family with sequence similarity 131 member B)
- CAPN5 (calpain 5)
- GNPNAT1 (glucosamine-phosphate N-acetyltransferase 1)
- PRXL2A (peroxiredoxin like 2A)
- PCNX4 (pecanex 4)
- RPUSD2 (RNA pseudouridine synthase domain containing 2)
- MTA1 (metastasis associated 1)
- PDE6G (phosphodiesterase 6G)
- PAPPA2 (pappalysin 2)
- BAIAP2L2 (BAR/IMD domain containing adaptor protein 2 like 2)
- SGSH (N-sulfoglucosamine sulfohydrolase)
- TP73 (tumor protein p73)
- CWF19L1 (CWF19 like cell cycle control factor 1)
- TRO (trophinin)
- MON1B (MON1 vesicular trafficking associated B)
- NUDT5 (nudix hydrolase 5)
- SIRAL1 (SIR2 antiphage like 1)
- DNAAF10 (dynein axonemal assembly factor 10)
- RAB3D (RAB3D, member RAS oncogene family)
- SERPINF2 (serpin family F member 2)
- SLC17A7 (solute carrier family 17 member 7)
- ADAM8 (ADAM metallopeptidase domain 8)
- IRF7 (interferon regulatory factor 7)
- RPL13 (ribosomal protein L13)
- XXYLT1 (xyloside xylosyltransferase 1)
- HIVEP1 (HIVEP zinc finger 1)
- NOCT (nocturnin)
- MUC4 (mucin 4, cell surface associated)
- ACTB (actin beta)
- TAS2R20 (taste 2 receptor member 20)
- STK32B (serine/threonine kinase 32B)
- SIGLEC10 (sialic acid binding Ig like lectin 10)
- C5 (complement C5)
- SYPL2 (synaptophysin like 2)
- ATP8B3 (ATPase phospholipid transporting 8B3)
- NUP210 (nucleoporin 210)
- ANKRD37 (ankyrin repeat domain 37)
- IFI35 (interferon induced protein 35)
- TUBA8 (tubulin alpha 8)
- PGRMC2 (progesterone receptor membrane component 2)
- ZYG11A (zyg-11 family member A, cell cycle regulator)
- COL4A2 (collagen type IV alpha 2 chain)
- CHP1 (calcineurin like EF-hand protein 1)
- DHX35 (DEAH-box helicase 35)
- DCAF16 (DDB1 and CUL4 associated factor 16)
- BLMH (bleomycin hydrolase)
- TYW5 (tRNA-yW synthesizing protein 5)
- ZSCAN1 (zinc finger and SCAN domain containing 1)
- ALKBH6 (alkB homolog 6, nucleotide demethylase)
- MYC (MYC proto-oncogene, bHLH transcription factor)
- EML1 (EMAP like 1)
- PSMD14 (proteasome 26S subunit, non-ATPase 14)
- ERP29 (endoplasmic reticulum protein 29)
- SVEP1 (sushi, von Willebrand factor type A, EGF and pentraxin domain containing 1)
- ADRA2B (adrenoceptor alpha 2B)
- CHRM3 (cholinergic receptor muscarinic 3)
- KCNQ4 (potassium voltage-gated channel subfamily Q member 4)
- ZRANB2 (zinc finger RANBP2-type containing 2)
- LPCAT1 (lysophosphatidylcholine acyltransferase 1)
- ZP3 (zona pellucida glycoprotein 3)
- DUSP7 (dual specificity phosphatase 7)
- ZNF518A (zinc finger protein 518A)
- AK9 (adenylate kinase 9)
- RASGEF1A (RasGEF domain family member 1A)
- RWDD1 (RWD domain containing 1)
- COQ2 (coenzyme Q2, polyprenyltransferase)
- EXOSC9 (exosome component 9)
- CD24 (CD24 molecule)
- FAM219B (family with sequence similarity 219 member B)
- LAMP1 (lysosome associated membrane protein 1)
- SLC39A14 (solute carrier family 39 member 14)
- LGMN (legumain)
- JAKMIP3 (Janus kinase and microtubule interacting protein 3)
- AMN1 (antagonist of mitotic exit network 1 homolog)
- IFT27 (intraflagellar transport 27)
- FBLN5 (fibulin 5)
- ZNF185 (zinc finger protein 185 with LIM domain)
- SLC35D4 (solute carrier family 35 member D4)
- DMAC1 (distal membrane arm assembly component 1)
- H2AC20 (H2A clustered histone 20)
- RAB5C (RAB5C, member RAS oncogene family)
- AOC2 (amine oxidase copper containing 2)
- SWT1 (SWT1 RNA endoribonuclease homolog)
- NTHL1 (nth like DNA glycosylase 1)
- ALOX12 (arachidonate 12-lipoxygenase, 12S type)
- P2RY1 (purinergic receptor P2Y1)
